butamben-6093
Homo sapiens, Harmonizome dataset CMAP Signatures of Differentially Expressed Genes for Small Molecules

Set type: small molecule perturbation
Association: gene-small molecule associations by differential expression of gene following small molecule perturbation
Measurement: gene expression by microarray

Increased expression (98):
A4GNT ACAP1 ACSBG2 ALK AMPD1 ATP10B ATP2A1 BRINP2 BTNL3 C8orf44 CACNG1 CCDC57 CCDC88A CD3D CLCN6 COL16A1 COL8A1 DCT DGCR2 DGCR8 DNASE1L3 DOCK5 ELAC2 ELAVL4 ESR1
F13A1 FABP6 FAT4 FRMD4B FXYD2 GABBR2 GBP2 GCNT3 GP5 GREB1L GRIK5 GRK4 GSAP GSTT4 HEY2 ICAM1 ICOSLG IL11 KCNS1 KIAA0040 KLK1 LAMP1 LILRB2 LSS LY9
MALL MAP3K13 MAPK8IP2 MARS1 MMRN2 MTAP MUC3B MYL10 MYOZ1 NDUFA2 OLFML2B PLK3 PPEF1 PPP2CB PRAMEF11 PRB1 PRKCE PTGER3 PTTG2 RAB3B RHBG RIN3 RNASE2 RYR1 SCNN1A
SEMA7A SHFL SIGLEC1 SIRT4 SIRT5 SLC5A2 SNTA1 SOAT2 SPIB SPOCK1 SPOCK2 TCN1 TENT5C TFR2 TMPRSS6 UBA6 URB1 VPS13D WTAP ZFP64 ZNF235 ZNF646 ZSWIM1

Decreased expression (100):
- ZDHHC18 (zDHHC palmitoyltransferase 18)
- FER (FER tyrosine kinase)
- PLEKHF1 (pleckstrin homology and FYVE domain containing 1)
- SEMA6D (semaphorin 6D)
- F3 (coagulation factor III, tissue factor)
- STRA6 (signaling receptor and transporter of retinol STRA6)
- LTBP2 (latent transforming growth factor beta binding protein 2)
- MYLK (myosin light chain kinase)
- TTBK2 (tau tubulin kinase 2)
- KLHL25 (kelch like family member 25)
- VAX2 (ventral anterior homeobox 2)
- PRPH (peripherin)
- CIDEB (cell death inducing DFFA like effector b)
- TMLHE (trimethyllysine hydroxylase, epsilon)
- FBRS (fibrosin)
- MAB21L4 (mab-21 like 4)
- GRB7 (growth factor receptor bound protein 7)
- RNF126P1 (ring finger protein 126 pseudogene 1)
- TRIM21 (tripartite motif containing 21)
- GMEB1 (glucocorticoid modulatory element binding protein 1)
- ARHGAP4 (Rho GTPase activating protein 4)
- RUSC2 (RUN and SH3 domain containing 2)
- IL4R (interleukin 4 receptor)
- VEGFB (vascular endothelial growth factor B)
- PDE8B (phosphodiesterase 8B)
- ACYP2 (acylphosphatase 2)
- PPIP5K1 (diphosphoinositol pentakisphosphate kinase 1)
- HAMP (hepcidin antimicrobial peptide)
- RAB3D (RAB3D, member RAS oncogene family)
- PCDHA5 (protocadherin alpha 5)
- PACS1 (phosphofurin acidic cluster sorting protein 1)
- RFXAP (regulatory factor X associated protein)
- KBTBD11 (kelch repeat and BTB domain containing 11)
- CSF1R (colony stimulating factor 1 receptor)
- PTK6 (protein tyrosine kinase 6)
- LRRC61 (leucine rich repeat containing 61)
- XYLT1 (xylosyltransferase 1)
- ETNK2 (ethanolamine kinase 2)
- B9D2 (B9 domain containing 2)
- KIF13B (kinesin family member 13B)
- MSI1 (musashi RNA binding protein 1)
- LRIG1 (leucine rich repeats and immunoglobulin like domains 1)
- DRD1 (dopamine receptor D1)
- AMT (aminomethyltransferase)
- ERN1 (endoplasmic reticulum to nucleus signaling 1)
- MAP3K8 (mitogen-activated protein kinase kinase kinase 8)
- ALPK1 (alpha kinase 1)
- MTHFS (methenyltetrahydrofolate synthetase)
- ATG16L1 (autophagy related 16 like 1)
- GADD45G (growth arrest and DNA damage inducible gamma)
- ZNF492 (zinc finger protein 492)
- XAB2 (XPA binding protein 2)
- ATP8B2 (ATPase phospholipid transporting 8B2)
- CYP2B7P (cytochrome P450 family 2 subfamily B member 7, pseudogene)
- PLEKHA6 (pleckstrin homology domain containing A6)
- CENPO (centromere protein O)
- AFAP1 (actin filament associated protein 1)
- BBC3 (BCL2 binding component 3)
- HERC3 (HECT and RLD domain containing E3 ubiquitin protein ligase 3)
- RAB40C (RAB40C, member RAS oncogene family)
- OTUB2 (OTU deubiquitinase, ubiquitin aldehyde binding 2)
- UBXN6 (UBX domain protein 6)
- LMO2 (LIM domain only 2)
- EEF2KMT (eukaryotic elongation factor 2 lysine methyltransferase)
- USB1 (U6 snRNA biogenesis phosphodiesterase 1)
- KLHL28 (kelch like family member 28)
- LOC257152
- TMCC2 (transmembrane and coiled-coil domain family 2)
- POMT2 (protein O-mannosyltransferase 2)
- WDR62 (WD repeat domain 62)
- EGFL7 (EGF like domain multiple 7)
- IFIT5 (interferon induced protein with tetratricopeptide repeats 5)
- CA5BP1 (carbonic anhydrase 5B pseudogene 1)
- CDKN2D (cyclin dependent kinase inhibitor 2D)
- ADAM23 (ADAM metallopeptidase domain 23)
- TRAPPC14 (trafficking protein particle complex subunit 14)
- IFNAR1 (interferon alpha and beta receptor subunit 1)
- ITGA3 (integrin subunit alpha 3)
- TRMT13 (tRNA methyltransferase 13)
- ZBTB48 (zinc finger and BTB domain containing 48)
- OR1D2 (olfactory receptor family 1 subfamily D member 2)
- PLEKHO2 (pleckstrin homology domain containing O2)
- NT5E (5'-nucleotidase ecto)
- LY6D (lymphocyte antigen 6 family member D)
- LZTS3 (leucine zipper tumor suppressor family member 3)
- OSGIN1 (oxidative stress induced growth inhibitor 1)
- PTPRCAP (protein tyrosine phosphatase receptor type C associated protein)
- KCNF1 (potassium voltage-gated channel modifier subfamily F member 1)
- C3orf18 (chromosome 3 open reading frame 18)
- TLN1 (talin 1)
- AGMAT (agmatinase (putative))
- MRNIP (MRN complex interacting protein)
- TMEM158 (transmembrane protein 158)
- IFT54 (intraflagellar transport 54)
- FAAP100 (FA core complex associated protein 100)
- PICK1 (protein interacting with PRKCA 1)
- PLEKHB1 (pleckstrin homology domain containing B1)
- ZNF324 (zinc finger protein 324)
- DEF6 (DEF6 guanine nucleotide exchange factor)
- CYP26A1 (cytochrome P450 family 26 subfamily A member 1)
